thalidomide-606
Homo sapiens, Harmonizome dataset CMAP Signatures of Differentially Expressed Genes for Small Molecules

Set type: small molecule perturbation
Association: gene-small molecule associations by differential expression of gene following small molecule perturbation
Measurement: gene expression by microarray

Increased expression (97):
- ADAMTS2 (ADAM metallopeptidase with thrombospondin type 1 motif 2)
- ADORA3 (adenosine A3 receptor)
- AGXT (alanine--glyoxylate aminotransferase)
- AP3B1 (adaptor related protein complex 3 subunit beta 1)
- APBB1 (amyloid beta precursor protein binding family B member 1)
- APOBEC3C (apolipoprotein B mRNA editing enzyme catalytic subunit 3C)
- APOM (apolipoprotein M)
- ARHGAP33 (Rho GTPase activating protein 33)
- ARHGEF6 (Rac/Cdc42 guanine nucleotide exchange factor 6)
- ARRB2 (arrestin beta 2)
- AXIN1 (axin 1)
- BAZ2A (bromodomain adjacent to zinc finger domain 2A)
- CCDC40 (coiled-coil domain 40 molecular ruler complex subunit)
- CCDC71 (coiled-coil domain containing 71)
- CCDC87 (coiled-coil domain containing 87)
- CCR5 (C-C motif chemokine receptor 5)
- CD6 (CD6 molecule)
- CDH22 (cadherin 22)
- CIITA (class II major histocompatibility complex transactivator)
- COL3A1 (collagen type III alpha 1 chain)
- CRYAB (crystallin alpha B)
- CTAGE9 (CTAGE family member 9)
- CYP2B6 (cytochrome P450 family 2 subfamily B member 6)
- CYSLTR2 (cysteinyl leukotriene receptor 2)
- DEF6 (DEF6 guanine nucleotide exchange factor)
- DENND3 (DENN domain containing 3)
- DNAJC16 (DnaJ heat shock protein family (Hsp40) member C16)
- DOK5 (docking protein 5)
- DYSF (dysferlin)
- E2F1 (E2F transcription factor 1)
- EHMT2 (euchromatic histone lysine methyltransferase 2)
- F11 (coagulation factor XI)
- FBXO42 (F-box protein 42)
- FCN3 (ficolin 3)
- FOXRED2 (FAD dependent oxidoreductase domain containing 2)
- GAB1 (GRB2 associated binding protein 1)
- GPR3 (G protein-coupled receptor 3)
- GPSM3 (G protein signaling modulator 3)
- GRM1 (glutamate metabotropic receptor 1)
- HGF (hepatocyte growth factor)
- HTR1E (5-hydroxytryptamine receptor 1E)
- IL15RA (interleukin 15 receptor subunit alpha)
- KCNQ4 (potassium voltage-gated channel subfamily Q member 4)
- KIR2DL3 (killer cell immunoglobulin like receptor, two Ig domains and long cytoplasmic tail 3)
- KIR2DL5A (killer cell immunoglobulin like receptor, two Ig domains and long cytoplasmic tail 5A)
- KLF6 (KLF transcription factor 6)
- LENEP (lens epithelial protein)
- LOC100127972
- LPAR1 (lysophosphatidic acid receptor 1)
- LZTS3 (leucine zipper tumor suppressor family member 3)
- MAU2 (MAU2 sister chromatid cohesion factor)
- METAP2 (methionyl aminopeptidase 2)
- MIER2 (MIER family member 2)
- MRPL41 (mitochondrial ribosomal protein L41)
- MTF2 (metal response element binding transcription factor 2)
- NAP1L2 (nucleosome assembly protein 1 like 2)
- OR10H3 (olfactory receptor family 10 subfamily H member 3)
- OR2H1 (olfactory receptor family 2 subfamily H member 1)
- OR2H2 (olfactory receptor family 2 subfamily H member 2)
- OR52A1 (olfactory receptor family 52 subfamily A member 1)
- OSBPL7 (oxysterol binding protein like 7)
- PCOTH (prostate and testis expressed opposite C1QTNF9B and MIPEP)
- PCYT1B (phosphate cytidylyltransferase 1B, choline)
- PECAM1 (platelet and endothelial cell adhesion molecule 1)
- PPEF1 (protein phosphatase with EF-hand domain 1)
- PRELP (proline and arginine rich end leucine rich repeat protein)
- PRPF18 (pre-mRNA processing factor 18)
- RDH5 (retinol dehydrogenase 5)
- RPS11 (ribosomal protein S11)
- RUNX2 (RUNX family transcription factor 2)
- SEMA5A (semaphorin 5A)
- SHMT1 (serine hydroxymethyltransferase 1)
- SLC39A2 (solute carrier family 39 member 2)
- SLC4A4 (solute carrier family 4 member 4)
- SLC6A5 (solute carrier family 6 member 5)
- SLC7A8 (solute carrier family 7 member 8)
- SLC7A9 (solute carrier family 7 member 9)
- SLC8A1 (solute carrier family 8 member A1)
- SMYD5 (SMYD family member 5)
- SNTG1 (syntrophin gamma 1)
- SPN (sialophorin)
- TANC2 (tetratricopeptide repeat, ankyrin repeat and coiled-coil containing 2)
- TAOK2 (TAO kinase 2)
- TGM5 (transglutaminase 5)
- TLN2 (talin 2)
- TLR5 (toll like receptor 5)
- TRMU (tRNA mitochondrial 2-thiouridylase)
- TSKS (testis specific serine kinase substrate)
- TTC9 (tetratricopeptide repeat domain 9)
- TTR (transthyretin)
- UBE4B (ubiquitination factor E4B)
- UBQLN4 (ubiquilin 4)
- USP2 (ubiquitin specific peptidase 2)
- WDR48 (WD repeat domain 48)
- WIPF1 (WAS/WASL interacting protein family member 1)
- ZC3H3 (zinc finger CCCH-type containing 3)
- ZNF609 (zinc finger protein 609)

Decreased expression (100):
- ABCG4 (ATP binding cassette subfamily G member 4)
- ABHD18 (abhydrolase domain containing 18)
- ACSF2 (acyl-CoA synthetase family member 2)
- ADGRB1 (adhesion G protein-coupled receptor B1)
- ADIRF (adipogenesis regulatory factor)
- ALX3 (ALX homeobox 3)
- AMT (aminomethyltransferase)
- AP1G2 (adaptor related protein complex 1 subunit gamma 2)
- ARR3 (arrestin 3)
- BAGE (B melanoma antigen)
- C4BPA (complement component 4 binding protein alpha)
- CA5BP1 (carbonic anhydrase 5B pseudogene 1)
- CARS2 (cysteinyl-tRNA synthetase 2, mitochondrial)
- CAV3 (caveolin 3)
- CBX8 (chromobox 8)
- CCK (cholecystokinin)
- CCL25 (C-C motif chemokine ligand 25)
- CCNL2 (cyclin L2)
- CEP41 (centrosomal protein 41)
- CFAP70 (cilia and flagella associated protein 70)
- CHRNB2 (cholinergic receptor nicotinic beta 2 subunit)
- CHST12 (carbohydrate sulfotransferase 12)
- CKMT2 (creatine kinase, mitochondrial 2)
- COBL (cordon-bleu WH2 repeat protein)
- CPOX (coproporphyrinogen oxidase)
- CYP20A1 (cytochrome P450 family 20 subfamily A member 1)
- DECR2 (2,4-dienoyl-CoA reductase 2)
- DEPDC5 (DEP domain containing 5, GATOR1 subcomplex subunit)
- DHTKD1 (dehydrogenase E1 and transketolase domain containing 1)
- DNMT3A (DNA methyltransferase 3 alpha)
- DNMT3B (DNA methyltransferase 3 beta)
- DTWD1 (DTW motif tRNA-uridine aminocarboxypropyltransferase 1)
- EFHC1 (EF-hand domain containing 1)
- EPHA4 (EPH receptor A4)
- FCHO1 (FCH and mu domain containing endocytic adaptor 1)
- FOLR2 (folate receptor beta)
- GAPDHS (glyceraldehyde-3-phosphate dehydrogenase, spermatogenic)
- GDF2 (growth differentiation factor 2)
- GLMN (glomulin)
- GNAI2 (G protein subunit alpha i2)
- GNL3LP1 (G protein nucleolar 3 like pseudogene 1)
- GPR15 (G protein-coupled receptor 15)
- GPRC5D (G protein-coupled receptor class C group 5 member D)
- GTF2H4 (general transcription factor IIH subunit 4)
- H1-5 (H1.5 linker histone, cluster member)
- H2AC17 (H2A clustered histone 17)
- HPX (hemopexin)
- IKZF5 (IKAROS family zinc finger 5)
- IL19 (interleukin 19)
- JMJD4 (jumonji domain containing 4)
- KLHL25 (kelch like family member 25)
- KLHL36 (kelch like family member 36)
- KRI1 (KRI1 homolog)
- KRT75 (keratin 75)
- LOC100272216
- MAP3K14 (mitogen-activated protein kinase kinase kinase 14)
- MCOLN3 (mucolipin TRP cation channel 3)
- METTL25B (methyltransferase like 25B)
- MGA (MAX dimerization protein MGA)
- MMP3 (matrix metallopeptidase 3)
- MS4A6A (membrane spanning 4-domains A6A)
- NAT9 (N-acetyltransferase 9)
- NFIC (nuclear factor I C)
- NOX5 (NADPH oxidase 5)
- OR7E47P (olfactory receptor family 7 subfamily E member 47 pseudogene)
- PCDHB6 (protocadherin beta 6)
- PCP4 (Purkinje cell protein 4)
- PDK2 (pyruvate dehydrogenase kinase 2)
- PLCD1 (phospholipase C delta 1)
- PLEK2 (pleckstrin 2)
- PLEKHB1 (pleckstrin homology domain containing B1)
- POGLUT1 (protein O-glucosyltransferase 1)
- POLD4 (DNA polymerase delta 4, accessory subunit)
- PPIP5K1 (diphosphoinositol pentakisphosphate kinase 1)
- RABGEF1 (RAB guanine nucleotide exchange factor 1)
- RAPGEFL1 (Rap guanine nucleotide exchange factor like 1)
- RECQL4 (RecQ like helicase 4)
- RGL1 (ral guanine nucleotide dissociation stimulator like 1)
- RRAS (RAS related)
- SLC5A2 (solute carrier family 5 member 2)
- SLC66A1 (solute carrier family 66 member 1)
- SOAT1 (sterol O-acyltransferase 1)
- STARD5 (StAR related lipid transfer domain containing 5)
- STX1A (syntaxin 1A)
- SUZ12P1 (SUZ12 pseudogene 1)
- SYT17 (synaptotagmin 17)
- TARBP1 (tRNA guanosine 2 -O-methyltransferase TARBP1)
- TCEA2 (transcription elongation factor A2)
- TEDC2 (tubulin epsilon and delta complex 2)
- TIMM22 (translocase of inner mitochondrial membrane 22)
- TMEM127 (transmembrane protein 127)
- TMEM187 (transmembrane protein 187)
- TMEM51 (transmembrane protein 51)
- TREM2 (triggering receptor expressed on myeloid cells 2)
- TTC13 (tetratricopeptide repeat domain 13)
- VPS39 (VPS39 subunit of HOPS complex)
- WNT7A (Wnt family member 7A)
- ZNF358 (zinc finger protein 358)
- ZNF652 (zinc finger protein 652)
- ZNF83 (zinc finger protein 83)
